Organism: Homo sapiens
Source: Enrichr library Sciplex Drug Perturbation Signatures 2025
Set type: genes differentially expressed after treatment with a drug or compound
Resource: https://jaspar.elixir.no/

Up-regulated or higher (498):
ABCA12, ABHD2, ACTG1, ACTN4, ADAM17, ADAMTS19, ADGRG6, AGPAT3, AHNAK, AK1, AKAP13, AMMECR1, ANK3, ANKAR, ANKIB1, ANKRD23, ANP32A, APLP2, APP, ARB2A, AREG, ARF4, ARFGEF2, ARHGAP12, ARHGDIA,
ARL15, ARL6IP1, ARPC3, ARRDC1, ARSD, ARSG, ASAP2, ATOSA, ATP1A4, ATP2B1, ATP5F1E, ATP6V0A1, ATP9A, ATRX, ATXN1, ATXN2, B3GALNT1, BASP1, BAZ1A, BCAS3, BCAS4, BICD1, BOD1, BRIP1, BRK1,
BSG, BTBD9, BZW2, CA12, CAB39, CABLES1, CADM1, CALR, CAMKK2, CAPN8, CAPNS1, CASK, CASP8AP2, CCDC12, CCDC88C, CCND1, CCNK, CCNY, CCSER2, CD164, CDK19, CELF1, CELSR2, CEP192, CERS6,
CGN, CHMP2B, CLASP2, CLDN3, CLDN4, CLDN7, CLINT1, CNOT10, COG5, COL18A1, COPB2, COX6B1, CST3, CTBP2, CTCF, CTNNA1, CTSB, CTSD, CUEDC1, CUX1, CYB561, CYP1B1, DCAF11, DDB1, DLGAP3,
DNAJC3, DPY19L3, DPYD, DSCAM, DSPP, DST, DSTN, DTNB, EAPP, ECE1, EDA, EEIG2, EGR1, EHBP1, EIF2AK3, ELAPOR1, ENAH, ENO1, ENOSF1, EPB41L1, EPB41L5, EPHA4, EPHB4, ERBB3, ERRFI1,
ESYT2, EXOC6, EXT1, EZR, FAF2, FAM168A, FAM174B, FAM222B, FASN, FBXO11, FBXO42, FBXW7, FGF13, FGFR2, FHIT, FIGN, FLNA, FLNB, FMN1, FOXA1, FOXN3, FOXO1, FOXO3, FOXP1, FTH1,
FTSJ3, FUT8, FXYD3, G3BP1, GABPB1, GALNT15, GATAD2A, GDE1, GEN1, GET3, GFM1, GLG1, GLRA3, GMDS, GMPS, GNA14, GNB1, GPC1, GPD2, GPR158, GPRC5A, GRAMD1A, GTF2F2, H1-10, HACD1,
HCFC1, HDGF, HDGFL3, HIVEP3, HM13, HNRNPC, HNRNPU, HOMER1, HOMER2, HOOK3, HSDL1, HSP90B1, HSPA4, IARS1, IBTK, IER3, IFI27, IFI6, IFITM3, IGBP1, ILF3, IMPDH2, INPP4B, IRF3, ITFG2,
ITGB1, ITGB4, JAG1, JAK1, JMJD1C, JUP, KAZN, KDM4C, KDM5B, KIAA1217, KIF21A, KPNA4, KRIT1, KRTCAP3, KYNU, LAMP1, LARS1, LATS1, LCOR, LDLRAD4, LGALS3BP, LMBR1, LOC102724023, LONRF2, LPP,
LRP10, LRP6, LSM4, LY6E, MAML3, MAN1A1, MAN2A1, MAP2K2, MAP3K1, MAP3K14, MAPK1IP1L, MARK2, MARVELD3, MB21D2, MBOAT2, MBOAT7, MCC, MDM2, MED13L, METTL21A, METTL2A, METTL8, MGST1, MIDEAS, MLEC,
MLXIP, MMP16, MORF4L2, MRPL37, MRPL40, MSH3, MSI2, MUC1, MYO1E, MYO5C, N4BP3, NAA15, NAA50, NALF1, NAT8, NAV1, NBEA, NCAM2, NCAPG2, NCOA3, NDFIP1, NEBL, NEDD9, NEMF, NFAT5,
NHS, NKAIN1, NME3, NOC2L, NONO, NR1D2, NR4A3, NRIP1, NRP1, NUDCD3, NUP62, OSBPL9, OSGIN2, P4HB, PACS1, PAK4, PAWR, PBRM1, PBX1, PCBD2, PCSK7, PCYOX1, PDCD11, PDLIM5, PDPR,
PDSS2, PFN1, PHACTR2, PHC3, PHF21A, PIEZO1, PITPNC1, PKN1, PLCB1, PLEC, PPDPF, PPIB, PPM1H, PPP1R12A, PRAG1, PRDX1, PRELID1, PRKAR1B, PRKCSH, PRNP, PRPF40A, PRRC2B, PSMG2, PTBP1, PTBP2,
PTMA, PTPRA, PTPRK, PUM1, RAB10, RASSF8, RBM6, RCOR1, RFX7, RHOBTB3, RHPN2, RIGI, RMDN1, RMND5B, RNF121, RNF213, ROCK2, RPL11, RPL12, RPL14, RPL18, RPL18A, RPL23, RPL28, RPL3,
RPL30, RPL32, RPL35A, RPL36, RPL37, RPL37A, RPL38, RPL5, RPLP0, RPLP1, RPS11, RPS16, RPS17, RPS18, RPS21, RPS28, RPS3, RPS4X, RPS5, RPS7, RRN3, RSL24D1, RUNX1, S100A10, S100A11,
SACK1B, SAMD12, SCAF1, SCARB2, SDK1, SENP5, SERINC5, SESN2, SETD2, SH3BGRL, SH3BP5, SH3D19, SHANK2, SHISA9, SIDT1, SIL1, SKIL, SLC11A2, SLC12A2, SLC19A1, SLC1A5, SLC24A3, SLC25A25, SLC43A2, SLC4A7,
SLC6A14, SLC9A7, SLC9A8, SMAD3, SMG1, SMYD3, SNED1, SOX4, SPOPL, SPRED2, SPTLC1, SRMS, SRPK2, SRSF9, SSBP2, ST8SIA4, STC2, STK38, STRN, STX16, SUPT16H, SUSD6, SVIL, SYAP1, SYTL2,
TACC2, TANC2, TANK, TBC1D22A, TBC1D5, TBC1D9B, TFF1, TFRC, THBS1, THSD4, TIAM1, TMED10, TMEM120B, TMEM131, TMEM150C, TMTC2, TNFRSF21, TNRC18, TOB1, TPI1, TPM1, TPM4, TRA2A, TRAF3, TRAP1,
TRIR, TRPM7, TSPAN12, TTC27, TUFT1, TYW1, UBE2D2, UBE2E2, UBE3D, UBE4A, UBE4B, UFD1, UGCG, UGDH, USP15, USP24, USP3, UTRN, VCL, VHL, VMP1, VPS72, WAC, WDR33, WDR47,
WDR54, WWP2, XPO1, YME1L1, YTHDC2, YWHAB, YWHAZ, ZBTB1, ZBTB20, ZC3HAV1, ZDHHC7, ZFHX3, ZHX2, ZKSCAN1, ZMYND8, ZNF106, ZNF292, ZNF367, ZNF510, ZNF710, ZNF721, ZNFX1, ZSWIM6

Down-regulated or lower (499):
ABCA5, ABCC1, ABHD18, ABI2, ABR, ACACA, ACTN1, ADAM9, ADAR, ADAT1, ADCY1, ADD1, AFAP1, AFF4, AKAP10, ALCAM, ALMS1, ANKLE2, AP3B1, APPBP2, APRT, ARFGEF1, ARHGAP26, ARHGAP35, ARID2,
ARID3A, ARID4A, ARIH1, ARPP19, ASAP1, ASCC3, ASH1L, ATAD2, ATIC, ATL3, ATP11C, ATP2A2, ATP5F1B, ATP5MG, ATXN7L1, AVL9, BAZ1B, BCL2, BFAR, BLTP3A, BMP7, BPTF, BRAT1, BRCA2, BRCC3,
BRD2, BRWD1, BTBD2, BTBD7, BUB3, CACUL1, CADPS2, CALU, CAMK2G, CAMKMT, CAMTA1, CBFA2T2, CBX1, CCAR1, CCNI, CCNT1, CCSER1, CCT3, CD2AP, CDC42BPB, CDH18, CDV3, CELSR1, CENATAC, CENPB,
CENPF, CENPP, CHCHD3, CHD8, CHD9, CHFR, CHLSN, CKAP5, CLPTM1, CLTC, CNOT6, COP1, CPEB3, CRADD, CSE1L, CSTPP1, CYRIB, DARS1, DCAF10, DCAF5, DCAF6, DCAF7, DCDC2, DCPH1, DDHD1,
DDX23, DDX42, DEGS2, DEK, DENND5A, DENR, DESI2, DGKH, DHX15, DIAPH1, DIAPH3, DIDO1, DIP2B, DIP2C, DMXL1, DNAJA1, DNAJC1, DOP1A, DPY19L4, ECI1, EDF1, EEA1, EEF1D, EEF2, EHMT1,
EIF3A, EIF3B, EIF3G, EIF4EBP2, EIF4G1, EIF4G3, EIF5B, ELF2, ELOB, ELOF1, EP300, EPHA6, ERBB4, ESR1, EVL, EYA3, FAF1, FAM120C, FAM193A, FAM217B, FANCC, FANCD2, FANCM, FER, FGD4,
FNBP1, FOXK1, FRYL, FYCO1, G2E3, GALNT10, GALNT6, GATA3, GATAD2B, GDI2, GFRA1, GMEB1, GNAS, GNGT1, GNPDA1, GOLGA4, GON4L, GPBP1, GPC6, GPR107, GREB1, GRHL2, GRID1, GSPT1, GTF2I,
GTF2IRD1, GTF3C2, H2AC6, H2BC5, H2BC8, HACD3, HADHA, HAUS1, HEATR6, HECTD1, HERC1, HEXA, HIF1A, HMGB1, HMGCR, HNRNPF, HNRNPLL, HS3ST3A1, HS6ST3, HSPA1A, HSPB1, HSPH1, IGFBP5, ILKAP, INO80,
INTS2, INTS6, INVS, IPO11, IQCE, IRF2BPL, IRS1, IST1, ITCH, ITGA2, ITPRID2, IVD, KANSL3, KAT6B, KDELR2, KDM2A, KDM2B, KIAA1671, KIF5B, KLF3, KLHDC10, KMT2A, KMT2C, KMT2E, KPNA1,
KPNA6, KRT18, KRT19, KRT8, LAMP2, LARP4, LDLR, LEMD2, LETMD1, LLGL2, LMX1B, LPCAT1, LPIN2, LRBA, LRIF1, LRRFIP2, LYPLA1, MAGT1, MAP3K2, MAP4, MAP4K3, MAP4K4, MAPK6, MARK3, MAU2,
MBD5, MBTD1, MBTPS1, MCU, MDM4, MED27, MELK, MGP, MIA2, MKI67, MKLN1, MMS22L, MROH1, MRTFB, MXD4, MYL6, MYO1D, MYO6, N4BP2L2, NAALADL2, NASP, NBAS, NCOR1, NHSL1, NIPAL2,
NME1, NOL11, NR2F2, NRCAM, NRG3, NSD3, NSMCE2, NUCKS1, NUMB, NUP153, NUP205, NUP210, OGT, OSBPL2, OST4, OXR1, PALB2, PARD6B, PATJ, PBX3, PCBP2, PCCA, PCDHB16, PCED1B, PCMT1,
PCNX1, PDE6D, PDS5A, PDXK, PDZRN3, PERP, PFKL, PGR, PIGL, PKM, PKN2, PKP4, PLXDC2, PMEPA1, POC1B, POLA1, POLE, POLR2A, POTEF, PPP1R12B, PPP2R2C, PPP2R5C, PPP4R3B, PPP6R3, PREX1,
PRKCA, PRPF3, PRRC2C, PRRT3, PSMB5, PSMB7, PSMD12, PSMD2, PSMD7, PTBP3, PTGES3, PTK2, PTPN11, PTRH2, R3HCC1L, RAB3D, RAB3GAP2, RAB7A, RABGAP1, RAD21, RAD51B, RAPH1, RB1CC1, RBL2, RBM26,
RBM5, RC3H1, RDX, REEP3, REPS1, RERE, RGS6, RIN2, RMND1, RNASE12, RNF130, RNF187, RNF24, ROCK1, RPL7L1, RPRD2, RPS2, RPS6KB1, RPS8, RTN4, SAMD4B, SAP130, SCD5, SCYL2, SEPTIN7,
SERINC3, SETD5, SETDB1, SF3B1, SHTN1, SIK3, SIPA1L1, SKA2, SLC22A23, SLC25A36, SLC35E2B, SLC38A1, SLC39A6, SLC4A10, SLC6A4, SMAD5, SMC4, SMCHD1, SMG7, SMIM14, SMIM44, SMURF2, SNX24, SNX5, SOS1,
SPATA17, SPIDR, SPOP, SPSB1, SPTLC2, SQSTM1, SRBD1, SRGAP1, SRGAP2, SRRM2, STARD10, STARD7, SUGP2, SULF2, SYTL4, TAC4, TACC1, TAF2, TAF3, TAOK3, TBL1XR1, TCF25, TCF7L2, TENM3, TENT2,
TENT4A, TEX10, THRAP3, THRB, TIAL1, TINCR, TLE5, TLK2, TLN1, TMCC1, TMEM164, TMEM184B, TMEM64, TMEM9, TMOD3, TMPRSS4, TNK2, TOPBP1, TOR1AIP2, TP53BP1, TPBG, TPGS1, TPR, TPST1, TPT1,
TRIM33, TRIP12, TSG101, TTBK2, TTF2, TUBB, TUBB4B, TUFM, UBC, UBE2K, UBE2R2, UBE2Z, UBL4A, UBR5, UNK, URB1, USP32, USP34, USP48, USP7, USP8, VAPB, VAV3, VDAC1, VPS13A,
VPS13B, WAPL, WASHC5, WASL, WDR26, YES1, YTHDF2, YY1, ZBTB4, ZBTB41, ZC3H14, ZCCHC14, ZFAND6, ZFR, ZHX3, ZMYM2, ZMYM5, ZNF124, ZNF33B, ZNF37A, ZNF431, ZNF652, ZNF718, ZNF83

Gene list: MCF7 RG108 10UM 24H
